CRCGN011_HEPG2_24H:H20
Homo sapiens, Harmonizome dataset Carcinogenome Chemical Perturbation Carcinogenicity Signatures

triamcinolone 10.04 um perturbation at 24 h in HEPG2 (Carcinogenome)

Set type: small molecule perturbation
Association: gene-small molecule perturbation associations by differential expression of gene following small molecule perturbation
Measurement: gene expression by L1000 assay

Increased expression (57):
- PPARG (peroxisome proliferator activated receptor gamma)
- UBQLN2 (ubiquilin 2)
- C2CD2 (C2 calcium dependent domain containing 2)
- NFKBIA (NFKB inhibitor alpha)
- NUDT9 (nudix hydrolase 9)
- MAGEA6 (MAGE family member A6)
- GSTZ1 (glutathione S-transferase zeta 1)
- TLR4 (toll like receptor 4)
- CREB1 (cAMP responsive element binding protein 1)
- GNAI1 (G protein subunit alpha i1)
- CRTAP (cartilage associated protein)
- TRAK2 (trafficking kinesin protein 2)
- DDIT4 (DNA damage inducible transcript 4)
- ATP11B (ATPase phospholipid transporting 11B (putative))
- HMOX1 (heme oxygenase 1)
- SSBP2 (single stranded DNA binding protein 2)
- PHKA1 (phosphorylase kinase regulatory subunit alpha 1)
- RNF167 (ring finger protein 167)
- COX8A (cytochrome c oxidase subunit 8A)
- TPD52L2 (TPD52 like 2)
- NFATC4 (nuclear factor of activated T cells 4)
- JADE2 (jade family PHD finger 2)
- EIF4EBP3 (eukaryotic translation initiation factor 4E binding protein 3)
- ARCN1 (archain 1 coat protein complex I subunit delta)
- EVL (Enah/Vasp-like)
- DNAJB2 (DnaJ heat shock protein family (Hsp40) member B2)
- TRIM13 (tripartite motif containing 13)
- PIH1D1 (PIH1 domain containing 1)
- AAMP (angio associated migratory cell protein)
- IKBKE (inhibitor of nuclear factor kappa B kinase subunit epsilon)
- TSG101 (tumor susceptibility 101)
- IFITM2 (interferon induced transmembrane protein 2)
- SLC1A4 (solute carrier family 1 member 4)
- GPER1 (G protein-coupled estrogen receptor 1)
- TCFL5 (transcription factor like 5)
- GAMT (guanidinoacetate N-methyltransferase)
- RHOG (ras homolog family member G)
- SHCBP1 (SHC binding and spindle associated 1)
- LOC124908558 (X antigen family member 1-like)
- MYG1 (MYG1 exonuclease)
- NMU (neuromedin U)
- ILK (integrin linked kinase)
- STK16 (serine/threonine kinase 16)
- VPS54 (VPS54 subunit of GARP complex)
- LOC105379278 (putative tyrosine-protein phosphatase TPTE)
- ZFP36 (ZFP36 zinc finger CCCH-type)
- RTN3 (reticulon 3)
- ZFP30 (ZFP30 zinc finger protein)
- MAGEA12 (MAGE family member A12)
- APBB2 (amyloid beta precursor protein binding family B member 2)
- SLC25A46 (solute carrier family 25 member 46)
- CDK19 (cyclin dependent kinase 19)
- HPN (hepsin)
- RPLP1 (ribosomal protein lateral stalk subunit P1)
- IFNGR2 (interferon gamma receptor 2)
- PAF1 (PAF1 component of Paf1/RNA polymerase II complex)
- CTDSP1 (CTD small phosphatase 1)

Decreased expression (46):
LDHD, PCNA, THAP11, FASTKD5, PPP2R3C, PPP2R5E, CDC20, TUBB6, CHMP4B, DNAJA3, MAP7, HMG20B, KDM3A, FGFR4, EIF5, CCNB2, TARBP1, TXNRD1, NVL, ATP6V1D, FAT1, PLA2G4C, MACF1, ABCC10, PRR14,
TBC1D31, VRK1, PSMB8, CA2, ITGB1BP1, INSIG1, MEP1A, NGRN, GLOD4, KLRF1, YME1L1, MACROH2A2, LUM, ETHE1, TBX2, GUCY2C, TRIM9, MKKS, MAD2L1BP, TSTD1, TNFSF14
